Gene list: MK-8353_A-172
Species: Homo sapiens
Database: Harmonizome dataset Tahoe Therapeutics Tahoe 100M Perturbation Atlas
Description: MK-8353 perturbation in A-172 cell line (Tahoe Therapeutics)
Set type: drug perturbation
Association: gene-drug perturbation associations by differential expression of gene following drug perturbation
Measurement: gene expression by RNA-seq

Increased expression (100):
- HSPA5 (heat shock protein family A (Hsp70) member 5)
- AKAP12 (A-kinase anchoring protein 12)
- GAPDH (glyceraldehyde-3-phosphate dehydrogenase)
- AHNAK (AHNAK nucleoprotein)
- ABCA1 (ATP binding cassette subfamily A member 1)
- TRIO (trio Rho guanine nucleotide exchange factor)
- HSP90B1 (heat shock protein 90 beta family member 1)
- DCBLD2 (discoidin, CUB and LCCL domain containing 2)
- HSP90AB1 (heat shock protein 90 alpha family class B member 1)
- CANX (calnexin)
- ANXA2 (annexin A2)
- PLOD2 (procollagen-lysine,2-oxoglutarate 5-dioxygenase 2)
- DST (dystonin)
- FNDC3B (fibronectin type III domain containing 3B)
- LOX (lysyl oxidase)
- UBC (ubiquitin C)
- B2M (beta-2-microglobulin)
- STAT1 (signal transducer and activator of transcription 1)
- SPTBN1 (spectrin beta, non-erythrocytic 1)
- LDHA (lactate dehydrogenase A)
- IFIT3 (interferon induced protein with tetratricopeptide repeats 3)
- ELL2 (elongation factor for RNA polymerase II 2)
- ITGB1 (integrin subunit beta 1)
- SQSTM1 (sequestosome 1)
- TPM3 (tropomyosin 3)
- PDIA3 (protein disulfide isomerase family A member 3)
- P4HA1 (prolyl 4-hydroxylase subunit alpha 1)
- IQGAP1 (IQ motif containing GTPase activating protein 1)
- RSAD2 (radical S-adenosyl methionine domain containing 2)
- COL3A1 (collagen type III alpha 1 chain)
- FBN1 (fibrillin 1)
- DLG1 (discs large MAGUK scaffold protein 1)
- CD44 (CD44 molecule (IN blood group))
- NAP1L1 (nucleosome assembly protein 1 like 1)
- NR3C1 (nuclear receptor subfamily 3 group C member 1)
- FLNB (filamin B)
- RHOBTB3 (Rho related BTB domain containing 3)
- ERRFI1 (ERBB receptor feedback inhibitor 1)
- KLF7 (KLF transcription factor 7)
- TMSB4X (thymosin beta 4 X-linked)
- ERO1A (endoplasmic reticulum oxidoreductase 1 alpha)
- PARP14 (poly(ADP-ribose) polymerase family member 14)
- CALM2 (calmodulin 2)
- OGA (O-GlcNAcase)
- CTNNA1 (catenin alpha 1)
- SPAG9 (sperm associated antigen 9)
- RUNX1 (RUNX family transcription factor 1)
- UAP1 (UDP-N-acetylglucosamine pyrophosphorylase 1)
- HDAC9 (histone deacetylase 9)
- BHLHE40 (basic helix-loop-helix family member e40)
- ABL2 (ABL proto-oncogene 2, non-receptor tyrosine kinase)
- CALR (calreticulin)
- MARCKS (myristoylated alanine rich protein kinase C substrate)
- CRIM1 (cysteine rich transmembrane BMP regulator 1)
- KCNMA1 (potassium calcium-activated channel subfamily M alpha 1)
- TNFRSF10B (TNF receptor superfamily member 10b)
- RAI1 (retinoic acid induced 1)
- PICALM (phosphatidylinositol binding clathrin assembly protein)
- ZNF292 (zinc finger protein 292)
- AFF4 (ALF transcription elongation factor 4)
- HELZ (helicase with zinc finger)
- NAMPT (nicotinamide phosphoribosyltransferase)
- RIGI (RNA sensor RIG-I)
- HSP90AA1 (heat shock protein 90 alpha family class A member 1)
- XPO1 (exportin 1)
- RTN4 (reticulon 4)
- MXI1 (MAX interactor 1, dimerization protein)
- MB21D2 (Mab-21 domain containing 2)
- SAMD9 (sterile alpha motif domain containing 9)
- YWHAE (tyrosine 3-monooxygenase/tryptophan 5-monooxygenase activation protein epsilon)
- STC1 (stanniocalcin 1)
- NUCKS1 (nuclear casein kinase and cyclin dependent kinase substrate 1)
- MYOF (myoferlin)
- BNIP3L (BCL2 interacting protein 3 like)
- LOXL2 (lysyl oxidase like 2)
- PDIA6 (protein disulfide isomerase family A member 6)
- IFIT2 (interferon induced protein with tetratricopeptide repeats 2)
- YWHAZ (tyrosine 3-monooxygenase/tryptophan 5-monooxygenase activation protein zeta)
- AKT3 (AKT serine/threonine kinase 3)
- TPM4 (tropomyosin 4)
- RND3 (Rho family GTPase 3)
- PPP2R2A (protein phosphatase 2 regulatory subunit Balpha)
- NPM1 (nucleophosmin 1)
- GARS1 (glycyl-tRNA synthetase 1)
- APP (amyloid beta precursor protein)
- MT2A (metallothionein 2A)
- RNF24 (ring finger protein 24)
- SH3BP5 (SH3 domain binding protein 5)
- YWHAQ (tyrosine 3-monooxygenase/tryptophan 5-monooxygenase activation protein theta)
- EGLN1 (egl-9 family hypoxia inducible factor 1)
- THBS2 (thrombospondin 2)
- RICTOR (RPTOR independent companion of MTOR complex 2)
- RNMT (RNA guanine-7 methyltransferase)
- HILPDA (hypoxia inducible lipid droplet associated)
- ENO1 (enolase 1)
- PALM2AKAP2 (PALM2 and AKAP2 fusion)
- ZNF207 (zinc finger protein 207)
- IFIH1 (interferon induced with helicase C domain 1)
- ADM (adrenomedullin)
- PGK1 (phosphoglycerate kinase 1)

Decreased expression (100):
- SPARC (secreted protein acidic and cysteine rich)
- VIM (vimentin)
- PODXL (podocalyxin like)
- PLAT (plasminogen activator, tissue type)
- TMSB10 (thymosin beta 10)
- ADAMTS6 (ADAM metallopeptidase with thrombospondin type 1 motif 6)
- NAV1 (neuron navigator 1)
- DIRAS3 (DIRAS family GTPase 3)
- COL5A1 (collagen type V alpha 1 chain)
- SUCNR1 (succinate receptor 1)
- SLC39A11 (solute carrier family 39 member 11)
- POTEF (POTE ankyrin domain family member F)
- TIMP2 (TIMP metallopeptidase inhibitor 2)
- ABI3BP (ABI family member 3 binding protein)
- KCNQ5 (potassium voltage-gated channel subfamily Q member 5)
- RABGEF1 (RAB guanine nucleotide exchange factor 1)
- HLA-B (major histocompatibility complex, class I, B)
- RPL35A (ribosomal protein L35a)
- RPL37A (ribosomal protein L37a)
- FN1 (fibronectin 1)
- MCL1 (MCL1 apoptosis regulator, BCL2 family member)
- TPT1 (tumor protein, translationally-controlled 1)
- CD81 (CD81 molecule)
- FTL (ferritin light chain)
- KRT81 (keratin 81)
- IGFBP3 (insulin like growth factor binding protein 3)
- CDH13 (cadherin 13)
- RPL31 (ribosomal protein L31)
- FRMD4A (FERM domain containing 4A)
- MRPS6 (mitochondrial ribosomal protein S6)
- SERPINE1 (serpin family E member 1)
- PTMA (prothymosin alpha)
- TUBB4B (tubulin beta 4B class IVb)
- CCND1 (cyclin D1)
- FLNA (filamin A)
- CYB5R3 (cytochrome b5 reductase 3)
- RPS23 (ribosomal protein S23)
- PEA15 (proliferation and apoptosis adaptor protein 15)
- NCOR2 (nuclear receptor corepressor 2)
- OBSCN (obscurin, cytoskeletal calmodulin and titin-interacting RhoGEF)
- ENO2 (enolase 2)
- DGKG (diacylglycerol kinase gamma)
- TM4SF1 (transmembrane 4 L six family member 1)
- SEMA5A (semaphorin 5A)
- RPLP2 (ribosomal protein lateral stalk subunit P2)
- HLA-C (major histocompatibility complex, class I, C)
- FEZ2 (fasciculation and elongation protein zeta 2)
- S100A11 (S100 calcium binding protein A11)
- COL1A1 (collagen type I alpha 1 chain)
- INTS6 (integrator complex subunit 6)
- ITGA3 (integrin subunit alpha 3)
- EGFR (epidermal growth factor receptor)
- RPS14 (ribosomal protein S14)
- CHD9 (chromodomain helicase DNA binding protein 9)
- SORBS2 (sorbin and SH3 domain containing 2)
- ANKUB1 (ankyrin repeat and ubiquitin domain containing 1)
- CMIP (c-Maf inducing protein)
- RPLP1 (ribosomal protein lateral stalk subunit P1)
- DHRSX (dehydrogenase/reductase X-linked)
- CCM2 (CCM2 scaffold protein)
- TMEM158 (transmembrane protein 158)
- FLT1 (fms related receptor tyrosine kinase 1)
- SIPA1L3 (signal induced proliferation associated 1 like 3)
- ECM1 (extracellular matrix protein 1)
- COL6A1 (collagen type VI alpha 1 chain)
- RPL9 (ribosomal protein L9)
- TNS3 (tensin 3)
- HLA-A (major histocompatibility complex, class I, A)
- CYTH3 (cytohesin 3)
- ULK1 (unc-51 like autophagy activating kinase 1)
- RPL38 (ribosomal protein L38)
- RPS29 (ribosomal protein S29)
- CTSD (cathepsin D)
- MRC2 (mannose receptor C-type 2)
- CSPG4 (chondroitin sulfate proteoglycan 4)
- CACNA2D3 (calcium voltage-gated channel auxiliary subunit alpha2delta 3)
- PDCD5 (programmed cell death 5)
- RPS25 (ribosomal protein S25)
- S100A6 (S100 calcium binding protein A6)
- TPM1 (tropomyosin 1)
- ERGIC1 (endoplasmic reticulum-golgi intermediate compartment 1)
- DCAF7 (DDB1 and CUL4 associated factor 7)
- RPL37 (ribosomal protein L37)
- LAMA5 (laminin subunit alpha 5)
- COX4I1 (cytochrome c oxidase subunit 4I1)
- SRGN (serglycin)
- UQCRB (ubiquinol-cytochrome c reductase binding protein)
- AEBP2 (AE binding protein 2)
- ISG15 (ISG15 ubiquitin like modifier)
- PLEC (plectin)
- LENG8 (leukocyte receptor cluster member 8)
- RPS15 (ribosomal protein S15)
- LMNA (lamin A/C)
- CD59 (CD59 molecule (CD59 blood group))
- TRPC1 (transient receptor potential cation channel subfamily C member 1)
- TOX (thymocyte selection associated high mobility group box)
- TBCA (tubulin folding cofactor A)
- IFI27 (interferon alpha inducible protein 27)
- AGRN (agrin)
- IL32 (interleukin 32)
